Organism: Homo sapiens
Source: Enrichr library LINCS L1000 Chem Pert Consensus Sigs
Set type: genes differentially expressed after treatment with a drug or compound
Resource: https://maayanlab.cloud/sigcom-lincs/#/Download

Up-regulated or higher (244):
ABCA3, ACTR2, ADARB1, AGPS, AGRN, AIMP1, ALOX5, ANP32A, ARHGAP29, ARHGAP6, ATP2B2, AUNIP, AXL, BAG5, BEX1, BIRC3, BST2, BTBD3, BUB1, C7, CALD1, CAMKK2, CBX6, CCNA2, CCNG1,
CCT8, CD40, CDC42, CDCA4, CDH16, CDH2, CDK6, CDKN2C, CHN1, CHRM3, CIAO3, CLC, CNN2, CNR1, COL4A2, COLEC11, COMMD8, CPS1, CPSF6, CRHBP, CRIM1, CSGALNACT1, CTBP1, CXADR, DCK,
DIDO1, DIO2, DLD, DNAJA3, DNTTIP2, E2F8, EDNRB, EEF1A2, EEF1E1, EHD3, EIF2AK2, EIF2S3, EIF3G, EIF3M, EIF5, ELANE, EMP3, EMX2, ENOPH1, EPHA3, ERAP2, EXOSC4, FAM13A, FGFR2, FSD1,
GABRA1, GAP43, GAR1, GATM, GBP1, GEMIN6, GGCX, GINS1, GLDC, GNG11, GOLGA8A, GPRC5B, GRWD1, GTPBP8, HBB, HERC5, HHEX, HNMT, HNRNPD, HOPX, HPRT1, HS2ST1, IDO1, IFIT1, IGF2BP3,
IGFBP1, IGFBP3, IGFBP5, IMP3, IMPA2, INA, IPCEF1, IRAK3, ITGA6, ITIH5, JADE1, KCNJ16, KCNK3, KCTD12, KHDRBS3, KRT7, LAMA5, LIMCH1, LIMS1, LMO2, LY75, MAGEA3, MAGEA6, MAN1A2, MAP3K7CL,
MAPK10, MARCKS, MAT2A, MBD2, MED1, MID1, MPHOSPH9, MPO, MRPS27, MSH2, MTCL1, MX2, MXRA5, MYH10, NAP1L3, NFE2L3, NLGN1, NME4, NPTX1, NR1H4, NR3C2, NSA2, NUP62, OIP5, OLFM1,
ORC1, PDCD2, PFAS, PID1, PIK3CA, PLA2G7, PLEKHF2, PLK1, PLPBP, PNMA8A, POLE2, PPFIBP2, PPP2R3C, PSMB8, PTK2, PVALB, RAD23B, RAD54B, RADX, RBBP8, RBM34, RFC3, RFC5, RHOBTB3, RMND1,
RNF128, RPIA, RPL36AL, RRS1, RSL24D1, S100A8, S100A9, SAP30, SCARB2, SDC2, SDC4, SEH1L, SEMA5A, SGK1, SHC1, SLBP, SLC26A2, SLC27A2, SLC38A1, SLC39A8, SLC3A1, SLC75A1, SMYD2, SNAP25, SNX10,
SORD, SORL1, SPAG16, SPAG4, SPINK1, SRP72, SRSF6, SSX2IP, STUB1, TACC3, TCIM, TGM2, THBS1, THEMIS2, THSD7A, TIMM9, TLR4, TMEM126B, TMEM243, TMT1A, TNS3, TOMM20, TPRKB, TRHDE, TRIM14,
TSPAN12, TSPAN5, TSPAN7, TXNDC9, UBA2, UCP2, USO1, UTP3, VRK2, WASF1, WDR3, WSB2, ZFPM2, ZMIZ1, ZNF277, ZNF302, ZNF580, ZWILCH, ZYX

Down-regulated or lower (248):
IFITM1, AGTR1, DCN, AUTS2, DLK1, RHOC, TFF3, IFRD1, PCDH9, THBS2, TUBB2A, CYBRD1, HSPA6, SUSD6, AZGP1, HBP1, MAP4K4, LPAR2, CYP1B1, KIFAP3, SERPINA3, LCN2, SRPX, MAGED2, TRPS1,
ANKRD10, FBXW12, MMD, TPBG, CD8A, SETBP1, ABCA5, XPNPEP1, IGFBP6, TSPAN8, HSD17B7, HSPA1A, IFI27, BAZ2B, HMOX1, MOXD1, DDIT3, TARP, ITGB4, RPS6KA2, CEACAM6, CH25H, MN1, RUNX3, PHLDA2,
OSR2, PLEKHM1, PFKFB3, DDR2, GOLM1, NEU1, AK1, TMEM41B, SLC12A2, GDF15, ATP8B1, PLXND1, SLC67A1, TFG, PDZRN3, FGFBP1, ITGA10, CBR3, EGR3, NPC1, IFITM2, ALDH3A1, LTBP3, STEAP1, SIRT3,
MYBPC1, AGR2, ALDH2, RAB40B, CKS2, CAPN3, TNC, EFNB2, MIA, KLK5, PLAGL1, G0S2, RALGDS, KRT14, PGGHG, CKM, C2CD5, INHBA, FMO5, CRELD2, CXCL12, LMCD1, ARID4B, WNT5B, PDE4DIP,
ITGA5, ALCAM, SCD, EPHX1, MED13, MMP3, FSTL1, CD300A, KLF6, BIN1, IKZF1, STAT3, RBP1, SDCBP, SLPI, KDM7A, SCRN1, NR4A3, TWIST1, APOD, TES, LTF, ATP2C1, F13A1, PUF60,
TFF1, COCH, ALDH1A3, CEACAM1, KLHL41, MLPH, CDK17, PRSS3, SC5D, FMO2, SPOCK2, PDLIM4, AREG, SOX9, LPAR1, TTN, HAS2, CX3CR1, CUEDC1, RPS6KA5, CHI3L1, TAC1, OLFML2B, UPP1, GPM6B,
TIMP3, KCNE4, TMC5, GEM, TPM2, CFB, S100A14, ADH1B, TPP1, VAV3, MEIS2, NIT2, ATP6V1D, CDKN1A, MALL, CHRDL1, THBS4, HOXB2, FUT8, ADAM12, ADGRG2, JAK1, GMPR, NID2, AKR1C2,
NR4A2, SUPV3L1, CCL4, AKR1C1, ME1, HMGCS1, PENK, BSPRY, GPR137B, IER5, IFRD2, CXCL1, ELN, SLC46A3, IP6K2, FMOD, CELSR1, MYL2, CRABP2, CDC20, DHCR24, ADAMTS1, BAG3, DDIT4, CEACAM5,
MFAP2, SCUBE2, FXYD3, TTC39A, C1QTNF3, DNAJB2, TSPAN15, CLDN3, SORBS1, JPT1, CD99, GAS1, INSIG1, UBE2A, MAGED1, SMYD3, PTPRE, RRAS2, MB, MSMO1, NKX3-1, SHB, ZC3H11A, C1QB, RGS1,
MLF1, CHODL, KLHL21, SLC27A3, TGFBI, SNX7, COL6A2, STK17A, WLS, ATP9A, NPR2, MDK, MUC13, PPP1R3C, RABGAP1, PIP, SERPINE2, GAS6, COLEC12, HSPH1, STC2, SQLE, CLU

Gene set: Nafcillin
